Set: Selinexor _SW480
Species: Homo sapiens
Database: Harmonizome dataset Tahoe Therapeutics Tahoe 100M Perturbation Atlas
Description: Selinexor perturbation in SW480 cell line (Tahoe Therapeutics)
Set type: drug perturbation
Association: gene-drug perturbation associations by differential expression of gene following drug perturbation
Measurement: gene expression by RNA-seq

Increased expression (100):
- PCLO (piccolo presynaptic cytomatrix protein)
- SLC5A3 (solute carrier family 5 member 3)
- AHNAK (AHNAK nucleoprotein)
- INTS6 (integrator complex subunit 6)
- XPO1 (exportin 1)
- SDK1 (sidekick cell adhesion molecule 1)
- SAMD4A (sterile alpha motif domain containing 4A)
- PTMA (prothymosin alpha)
- HSP90AA1 (heat shock protein 90 alpha family class A member 1)
- PLEC (plectin)
- HSPH1 (heat shock protein family H (Hsp110) member 1)
- MRPS6 (mitochondrial ribosomal protein S6)
- CD44 (CD44 molecule (IN blood group))
- HSPA8 (heat shock protein family A (Hsp70) member 8)
- TPT1 (tumor protein, translationally-controlled 1)
- ATP1B3 (ATPase Na+/K+ transporting subunit beta 3)
- PHLDB2 (pleckstrin homology like domain family B member 2)
- SPTAN1 (spectrin alpha, non-erythrocytic 1)
- FNDC3B (fibronectin type III domain containing 3B)
- GULP1 (GULP PTB domain containing engulfment adaptor 1)
- GLI3 (GLI family zinc finger 3)
- CCND1 (cyclin D1)
- IGF2 (insulin like growth factor 2)
- ARRDC3 (arrestin domain containing 3)
- SCNN1A (sodium channel epithelial 1 subunit alpha)
- APLP2 (amyloid beta precursor like protein 2)
- CLSTN2 (calsyntenin 2)
- SDC4 (syndecan 4)
- EIF4G2 (eukaryotic translation initiation factor 4 gamma 2)
- PABIR2 (PABIR family member 2)
- EGFR (epidermal growth factor receptor)
- DNAJC15 (DnaJ heat shock protein family (Hsp40) member C15)
- PTPRG (protein tyrosine phosphatase receptor type G)
- EMP1 (epithelial membrane protein 1)
- CADM1 (cell adhesion molecule 1)
- TBC1D4 (TBC1 domain family member 4)
- LRMDA (leucine rich melanocyte differentiation associated)
- FHIT (fragile histidine triad diadenosine triphosphatase)
- MCL1 (MCL1 apoptosis regulator, BCL2 family member)
- YWHAG (tyrosine 3-monooxygenase/tryptophan 5-monooxygenase activation protein gamma)
- CHST11 (carbohydrate sulfotransferase 11)
- RBP1 (retinol binding protein 1)
- BACE2 (beta-secretase 2)
- POLR2A (RNA polymerase II subunit A)
- NGFR (nerve growth factor receptor)
- CAVIN1 (caveolae associated protein 1)
- DDX3X (DEAD-box helicase 3 X-linked)
- HEXIM1 (HEXIM P-TEFb complex subunit 1)
- ABTB2 (ankyrin repeat and BTB domain containing 2)
- EEF1A1 (eukaryotic translation elongation factor 1 alpha 1)
- TIMP2 (TIMP metallopeptidase inhibitor 2)
- APP (amyloid beta precursor protein)
- BCAR3 (BCAR3 adaptor protein, NSP family member)
- TIAM2 (TIAM Rac1 associated GEF 2)
- TUFT1 (tuftelin 1)
- FLNA (filamin A)
- TRIM2 (tripartite motif containing 2)
- TLE4 (TLE family member 4, transcriptional corepressor)
- FTL (ferritin light chain)
- SERINC5 (serine incorporator 5)
- DNAJA1 (DnaJ heat shock protein family (Hsp40) member A1)
- FAM107B (family with sequence similarity 107 member B)
- LMNA (lamin A/C)
- UBAP2 (ubiquitin associated protein 2)
- RCC1 (regulator of chromosome condensation 1)
- FGD4 (FYVE, RhoGEF and PH domain containing 4)
- STPG4 (sperm-tail PG-rich repeat containing 4)
- LRRC8D (leucine rich repeat containing 8 VRAC subunit D)
- ITGA3 (integrin subunit alpha 3)
- PPP1R15A (protein phosphatase 1 regulatory subunit 15A)
- RIMS2 (regulating synaptic membrane exocytosis 2)
- NFE2L1 (NFE2 like bZIP transcription factor 1)
- KLHL29 (kelch like family member 29)
- ATF7IP2 (activating transcription factor 7 interacting protein 2)
- HOXB3 (homeobox B3)
- SORBS1 (sorbin and SH3 domain containing 1)
- KRT23 (keratin 23)
- CCNG2 (cyclin G2)
- IL1RAPL1 (interleukin 1 receptor accessory protein like 1)
- TFRC (transferrin receptor)
- SLC2A3 (solute carrier family 2 member 3)
- ZNF704 (zinc finger protein 704)
- NABP1 (nucleic acid binding protein 1)
- AGPAT5 (1-acylglycerol-3-phosphate O-acyltransferase 5)
- JARID2 (jumonji and AT-rich interaction domain containing 2)
- SLCO4A1 (solute carrier organic anion transporter family member 4A1)
- CACNB4 (calcium voltage-gated channel auxiliary subunit beta 4)
- FUS (FUS DNA/RNA binding protein)
- FAM169A (family with sequence similarity 169 member A)
- MAD1L1 (mitotic arrest deficient 1 like 1)
- LRRC23 (leucine rich repeat containing 23)
- PRKAR1B (protein kinase cAMP-dependent type I regulatory subunit beta)
- ZBTB38 (zinc finger and BTB domain containing 38)
- BRD2 (bromodomain containing 2)
- GALNT18 (polypeptide N-acetylgalactosaminyltransferase 18)
- CSTF3 (cleavage stimulation factor subunit 3)
- EDA (ectodysplasin A)
- YWHAQ (tyrosine 3-monooxygenase/tryptophan 5-monooxygenase activation protein theta)
- MYO10 (myosin X)
- ALK (ALK receptor tyrosine kinase)

Decreased expression (100):
NKD1, ROBO2, GAPDH, SYT1, ROBO1, SEMA3A, DCBLD2, NAV2, RUNX1, TNS3, PABPC1, RPS6, MAML2, PROX1, FYN, THOC2, OXR1, LMO7, ATXN1, CDKAL1, ZBTB20, ITPR2, ETNK1, PRRC2C, DST,
TMSB10, TMEM123, PGK1, PDE4D, PTPN14, SBF2, GARS1, RBM25, YAP1, MYCBP2, SKAP1, JMJD1C, EEF2, GLG1, HSP90AB1, NFAT5, CD46, NF1, MACC1, VCL, SETD5, PHLDA1, IARS1, MED13, GMDS,
WDFY2, RBM26, FNDC3A, TTC3, TOP2A, TGFBR2, KMT2C, GOLGA4, USP34, RICTOR, NKTR, BIRC6, VOPP1, NIPBL, SNTB1, ATRX, ABHD2, EGR1, AKAP9, MGAT5, PIBF1, MORF4L2, BPTF, ZNF292, SOX4,
LOC102724023, PRAG1, PERP, RASSF6, DLG1, MON2, SCAF11, NCEH1, RPS12, RBM39, ESYT2, B4GALT5, ZMYND8, RPS6KA3, ARHGEF12, SPRED2, FOXP1, LUC7L3, ZFAND3, TMEM163, NUDT4, GCC2, AKAP12, SMARCC1, CDH13
